Organism: Homo sapiens
Source: Harmonizome dataset NIBR DRUG-seq U2OS MoA Box Gene Expression Profiles
Set type: drug perturbation
Association: gene-drug perturbation associations by differential expression of gene following drug perturbation
Measurement: gene expression by RNA-seq

Increased expression (4):
MXD4, GPX4, TRAP1, CLPTM1L

Gene set: CB-86-ME74_1uM
Dose=1uM, Sulindac, Non-Steroidal Antiinflammatory Drugs;NF-kappaB (NFKB) Activation Inhibitors;ABCC3 Expression Enhancers;ABCC1 Expression Enhancers targeting PTGS2, TTR, ABCC3 (Novartis, 1548887)
Link: https://pubchem.ncbi.nlm.nih.gov/compound/1548887
